GSE80780 Beta1-vs-Beta2 Hs Islet
Homo sapiens, Enrichr library Diabetes Perturbations GEO 2022

Study: GSE80780
Set type: genes differentially expressed in disease samples or models against controls
Resource: https://appyters.maayanlab.cloud/#/Gene_Expression_T2D_Signatures

Up-regulated or higher (176):
ABHD8, ACSM1, ADAMTS13, ADGRG4, AFF2, ANKRD33B, ANKUB1, APOH, ASPM, ATP23, BTBD9, BTC, C1QTNF3, C2CD4D, C6, CACNA1E, CBLN2, CCDC177, CD33, CD58, CD8A, CERS1, CFAP58, CILP, COL19A1,
COL24A1, COL4A3, COL4A4, COMMD3-BMI1, CPOX, CTAGE15, CYP4F11, DGKB, DMP1, DNAH8, DPPA4, ECM1, EDA2R, EFCAB8, EIF3CL, ERAS, ERICH6, ERMN, EYA1, FAM156B, FASLG, FBF1, FCMR, FGF23, FIGN,
FSTL5, G0S2, GC, GCG, GCOM1, GIMAP2, GP6, GREM2, GRID2, GRIK3, GRIP1, GRK5, GRM1, GSTT2B, HAGHL, HEPACAM, HES1, HSPB3, HSPE1-MOB4, IL16, IRF7, IRX2, ITM2A, IZUMO1, KCNJ3,
KCNQ3, KCTD16, KLHL1, KLHL13, KLHL4, KLK4, KY, LDHD, LGI2, LMOD3, LPAR4, LRP2, LSM11, LYPD6, MAGED4, MDGA1, MKRN2OS, MNX1, MSANTD1, MSX1, MUC17, MUC21, MUC5B, MYOC, MYOCD,
MYOM2, NCAN, NELL2, NHLH2, NID2, NLRC3, NPIPA2, NPY, NT5C1B, NXPE1, NXPE2, OR11A1, PAX5, PCDH15, PCDHA2, PCDHA7, PCDHB2, PCED1B, PDE1A, PDZRN4, PID1, PIGV, PKHD1, PLCB3, POLE4,
PPP1R14D, PRKD1, PRRG3, PRSS35, PSG2, PSG5, PTPRD, PTTG1, RAB6C, RELN, RGPD4, RPS10-NUDT3, RUMY4, SCRIB, SCRT1, SEMA3A, SGCD, SKA3, SLA, SLC35F1, SLITRK1, SMC1B, SPARCL1, SPDYE2B, STK32B,
STMN2, SYN3, SYPL2, TBC1D3E, TCF21, TEK, THAP8, THBS4, THSD7A, TMEM132C, TMPRSS11A, TMTC4, TPRG1, TRAIP, TRIM71, TRPM8, TSPAN8, TXNDC8, UNC5C, UPP2, WDR49, ZBBX, ZNF177, ZNF385B, ZNF454,
ZWINT

Down-regulated or lower (200):
OPN3, REG3G, CXCL8, STX11, TGFA, FAAP24, BEND4, RNF103-CHMP3, TM4SF1, CYBRD1, RHOC, TRIP6, CD53, IL1RN, SERPINA3, CUZD1, MMP2, AQP12B, SERINC2, LAD1, PMAIP1, LRFN5, RHBDF1, SV2C, ACTA1,
MYC, LAPTM5, SNX31, MMP1, ATP13A5, PRSS1, FANCG, PRSS3, APOC1, RELL2, CADM4, PRG4, SLC44A4, CDCA8, LAMB3, NTRK2, HLA-DRA, SIRPA, LCN2, IKBKE, SLPI, AS3MT, CENPI, COL9A2, CLDN1,
SMCO3, LDHA, GP2, TGFBI, HHEX, SMPD3, RGS14, AMOTL1, CYP1B1, DYNLRB2, EMP3, LGALS4, SLAMF9, CTRB1, ZNF707, TP53I13, AZGP1, ERBB4, REG1A, GPR153, GTF2H4, PTPRE, AMY2A, PDF, STX1B,
CTRC, QPCTL, DHRS3, PLS3, CPB1, ZNF217, IRF8, USH1C, F5, CD82, ARHGDIB, KCTD17, SHC3, PYHIN1, SST, SRGN, C1QB, PLA2G7, CNR1, SAA2, CELA2A, EEF2KMT, ULBP3, LYVE1, MIA2,
ANPEP, CPA1, IL3RA, KCNA6, ALOX5AP, PNLIP, PLA2G1B, VTN, METTL1, GABRA3, TIGIT, REG1B, IFITM3, CD74, PRDM1, CTRB2, MEIOB, ACRV1, CELA3A, KNG1, SERPING1, PRSS2, TCIRG1, TYROBP, PNLIPRP1,
HLA-DPA1, TGFBR2, ANKRD33, TK1, MATN3, CEL, ADGRL2, MNMIP1, POM121L2, TLR6, KNCN, ZNF831, CHI3L1, NUTM2G, BARX2, RNASE1, TACSTD2, GPR176, PGA4, GPNMB, RBM38, ZNF816-ZNF321P, EVI2B, CLPS, MPEG1,
LGALS1, MYEOV, AQP3, IQGAP3, CCL3, MYOZ1, PLA1A, CXCR5, LYZ, TSNARE1, RAPGEF3, PTPRT, ZBTB7C, PIK3R5, CD9, GPER1, HLA-DRB1, RHOD, HNF1A, PLEK2, NDUFC2-KCTD14, TMEM150B, MB, PNLIPRP2, TAS2R4,
S100A10, A2M, ZFP92, RGS1, HMMR, PDGFD, SLC8B1, ERP27, LGALS3, KLK1, KCNIP1, ZNF534, ANXA1, CASQ1, EPHX3, DUSP6, TEN1, TSPAN33, CELA3B, CCNB3, CPA2, ATP1A3, ACP5, MMP14, ZNF732
